CPC008 VCAP 6H-BRD-K17086338-10.0
Homo sapiens, Enrichr library LINCS L1000 Chem Pert

Set type: genes differentially expressed after treatment with a drug or compound
Resource: https://clue.io/

Up-regulated or higher (25):
SIKE1, BNIP3L, GAPDH, CEP57, GULP1, EIF5B, TSC22D3, CRYZ, SLC22A1, CARTPT, DDX47, DTX2, ATXN1, GABRR2, PDE4DIP, HSPA13, EPS8, SKIC2, SSTR3, KCNK7, PLXNA1, MAPKBP1, INTS9, BLK, ART1

Down-regulated or lower (15):
CANT1, COCH, IFT81, GCAT, CNOT4, ZNF83, ZWINT, SATB1, PKIG, CCDC144A, BRAP, NTRK2, IL17RC, FXYD3, SERPINA6
